LJP005 HCC515 24H-YM-201636-10
Homo sapiens, Enrichr library LINCS L1000 Chem Pert

Set type: genes differentially expressed after treatment with a drug or compound
Resource: https://clue.io/

Up-regulated or higher (76):
FDFT1 ASS1 GLUL LCN2 DHCR24 NPC1 TMEM135 GSN RABAC1 SORBS3 HMOX1 MAN1A1 CD163 GNPDA1 GPX3 GAS6 LSS S100A14 H2AC8 HMGCS1 IFITM2 NUPR1 NPC2 RAP1GAP SYNE2
SC5D CTSA IKZF1 EBP ENO2 PSAP CYP51A1 NSDHL TSC22D3 SPON2 SAT1 EIF4B VAT1 IDI1 UBE2J1 CTSL FAM50A KLHL24 TNFSF10 SHFL GRN IFITM1 CLEC2B IFI6 INSIG1
MXI1 CST3 SPTLC2 MSMO1 ERG28 SQLE UGDH ARMCX1 FDPS ZNF91 TRIB3 ISG15 MLPH SCD RBCK1 DHCR7 IDS HMGCR VDAC1 TPP1 LDLR FTH1 TCTA H2AC25 RNASE1
BHMT2

Down-regulated or lower (77):
CDK1 HLA-DQB1 CTPS1 UNG TFDP1 SPDL1 CXCL14 CDKN2A IGL KIF18B CENPU DICER1 LPAR1 SLC5A6 PCNA USP1 ACTG2 EAPP SRGN GINS2 LYPD1 MCM5 TOP2A ZWINT SRSF3
PRC1 FABP5 DNM1L POLE2 SLC37A4 MCM6 GLIPR1 PLK1 ATAD2 USP7 EIF5A DLK1 TK1 MCM4 CDC6 NOLC1 DTL TTK TLR4 OIP5 H2AX DLGAP5 IGFBP3 SPINK1 BAZ1A
TMPO MCM3 FANCI PDE4B SFPQ MSH2 DDX3Y RRM2 MCM10 CCNF CCNA2 CCL2 CDC45 CDC25A SRSF7 EXO1 SLC26A2 PAICS TYMS TRIP13 LUM LDHB ANP32E SKP2 HOXB7
CSRP2 BUB1
